Gene list: CPC006 HCC515 24H-uk 356618-10.0
Species: Homo sapiens
Database: Enrichr library LINCS L1000 Chem Pert
Set type: genes differentially expressed after treatment with a drug or compound
Resource: https://clue.io/

Up-regulated or higher (25):
- CA4 (carbonic anhydrase 4)
- HOMER2 (homer scaffold protein 2)
- MELK (maternal embryonic leucine zipper kinase)
- CHD3 (chromodomain helicase DNA binding protein 3)
- ANK2 (ankyrin 2)
- DBH (dopamine beta-hydroxylase)
- ELK4 (ETS transcription factor ELK4)
- DSP (desmoplakin)
- BHLHE40 (basic helix-loop-helix family member e40)
- ARAP2 (ArfGAP with RhoGAP domain, ankyrin repeat and PH domain 2)
- GP2 (glycoprotein 2)
- NOP14-AS1 (NOP14 antisense RNA 1)
- CDHR1 (cadherin related family member 1)
- PTK2B (protein tyrosine kinase 2 beta)
- FAM153A (family with sequence similarity 153 member A)
- CLCNKB (chloride voltage-gated channel Kb)
- EMC7 (ER membrane protein complex subunit 7)
- SH3BP5 (SH3 domain binding protein 5)
- CLDN7 (claudin 7)
- FAM149B1 (family with sequence similarity 149 member B1)
- PHGDH (phosphoglycerate dehydrogenase)
- GAPDH (glyceraldehyde-3-phosphate dehydrogenase)
- POU4F2 (POU class 4 homeobox 2)
- HDAC6 (histone deacetylase 6)
- CNPPD1 (cyclin Pas1/PHO80 domain containing 1)

Down-regulated or lower (44):
PDIA6, GABRG2, DUSP3, SSTR3, WASF3, COA1, FXYD3, IGFBP1, BCAR3, CDKN2D, CYTH1, SATB1, CDC42, ANAPC5, SIKE1, SLC3A2, RPL18, CDC16, CTRB2, ABCC6, ERG, IGFBP2, FOLH1, AMD1, ATP6V1D,
NENF, COLGALT2, NFIL3, LSR, EGFR, ARTN, CALU, NR2E3, GCAT, SLC29A1, SRC, TEAD3, AKT1, CES3, STAT5B, GPLD1, PLXNA1, NOSIP, SLC22A1
